Gene set: CPC006 MCF7 6H-BRD-K54256913-10.0
Species: Homo sapiens
Database: Enrichr library LINCS L1000 Chem Pert
Set type: genes differentially expressed after treatment with a drug or compound
Resource: https://clue.io/

Up-regulated or higher (34):
CSE1L PIK3R3 CLEC4A KDSR PRUNE1 RPN1 TFDP1 HEXB ITGB5 ARMC6 CARMIL1 CRB1 PROS1 CAMK2B DDB2 ADH5 CASP10 CDHR1 BCL2L13 PSMB5 FZD1 APOE GPATCH3 OXCT1 GNL3L
ERLIN1 HTT AMDHD2 LINC00588 C1orf54 PSMB10 EIF2B3 CTDSPL DDX43

Down-regulated or lower (55):
ANO10, MFNG, H2AC6, CNOT3, DNAH3, FAM131B, ATXN10, HAX1, BRD3OS, ALOX5, ADGRE3, ABR, KCNQ2, CCDC91, HFE, GRK6, JPT2, IFI44L, LDAH, CLDN11, CEP85, EED, NAV2, GNAS, GUCY1A2,
APBB2, TOR1A, ACRV1, BCL2, NR0B2, KIF14, ATP6V1D, CLEC16A, TRAM2, RGS9, INPP5B, AMBRA1, DLGAP4, CAPRIN1, BZW1, EPB41L1, IL27RA, SPEN, CNOT4, AASS, H2AC4, CCNK, GIP, AKTIP, EXT2,
IRF5, EIF3H, CFLAR, IL17RC, IL16
